# Up-regulated Genes In Pons Of YAC15Q Tg(hATXN3) Mice GSE117605

Organism: Mus musculus
Source: Enrichr library HDSigDB Mouse 2021
Set type: gene signatures collected for Huntington's disease research
Resource: https://www.hdinhd.org/

Genes (154):
Zgpat, Pld6, Selenov, Uxs1, Pla2g5, Ppp1r3b, Tmem74, Wfikkn2, Pou3f4, Tnfsf9, Snx11, Col18a1, Yap1, Dzank1, Fus, Jph2, Slc2a9, Ppie, Hps6, Itpripl1, Klhl3, Slamf7, Dpf1, Gpr162, Pam,
Tjp3, Pcdhga6, Cpox, Trim71, Tdrd9, Fbxl19, Naaladl2, Slc4a2, Ace, Pwp2, Acvr1b, Trpv4, Scn2b, Glt1d1, Ccr10, Klc3, Irf9, Slc45a3, Col8a2, Cbx7, Fam120c, Serpina7, Tns4, Galnt10, Galntl6,
Bcl2l14, Dok1, Qtrt2, Tgif2, Nid2, Il17rd, Abca4, Srsf5, Socs7, Col9a3, Pcdhb18, Tmprss4, Lctl, Crb2, Emx1, Khnyn, Gnai1, Tnfsf18, Ppp1r3e, Ptn, Hmgb1, Id1, Enpp2, Lin28a, Ubxn11,
Rab20, Zscan10, Vgll4, Slc13a5, Wnt3a, Wdr6, Myod1, Slc27a6, Oprd1, Srpx, Fsbp, Meiosin, Alk, Rhobtb1, Cirbp, Septin2, Acadm, Spint2, Dynll2, Foxo4, Kctd14, Rccd1, Septin10, Arl10, Ube2i,
Crb3, Aqp1, Efs, Pax5, Rp1l1, Eif4ebp2, Bdkrb2, Col28a1, Clec18a, Ptgfrn, Moap1, Hhipl1, Sec14l4, Klhl28, Man1b1, Mroh7, Nsg2, Fbxo17, Cyb5d1, Rbm46, Fkbp9, Cpb1, Sft2d2, Tmprss11d, Vat1,
Slc37a2, Elp3, Krt77, Zbtb8b, Hspa1l, Spry4, Tceal1, Themis, Rab27a, Nudt21, E2f2, Fzd4, Ddx21, Fgfr4, Xpnpep2, Adcy6, Trpm1, Wdfy1, Shq1, Fcrl6, Dusp4, Eda2r, Sstr1, Lix1l, Anxa11,
Dr1, Col8a1, Rgs9bp, Ykt6

Study: GSE117605
